Set: Atomoxetine
Species: Homo sapiens
Database: Harmonizome dataset DeepCoverMOA Drug Mechanisms of Action
Description: A secondary amino compound having methyl and 3-(2-methylphenoxy)-3-phenylpropan-1-yl substituents. (Chemical Entities of Biological Interest Ontology, CHEBI_127342)
Link: https://pubchem.ncbi.nlm.nih.gov/compound/54841
Set type: drug perturbation
Association: gene-small molecule associations by differential expression of gene following small molecule perturbation
Measurement: protein expression by mass spectrometry

High expression (100):
VGF SH3YL1 WDFY3 TNFRSF6B ALK TSPAN3 BCL2L12 OGDHL TCF19 LRRC58 APOB CDK10 SNCA CHN1 MT1F VAMP4 ZNF302 TBC1D12 GREB1 PRKAA2 CEP57 RMDN2 MCRIP2 ADGRL1 NAP1L1
UBTD1 PDE4A ZNF740 C9orf40 MTSS2 PCLO UQCR10 MPHOSPH9 MKRN1 HYKK RFLNB SCRN3 UBE2A GSTA1 GPRC5C HSPA1L REX1BD AGTPBP1 DENND3 ALKBH5 CHRD TBC1D30 ATG4A FHIT SLC25A39
CAMK1D SULF2 RAB26 ABHD18 NPDC1 WARS2 KBTBD6 MBTD1 HAPSTR1 ATP2A1 CEP104 SHFL ZNF430 ZDHHC12 ARNT2 ACAP3 SEPTIN4 AGAP1 UBE2F SYTL2 STEAP1 MYH15 RCOR2 MKRN3 TMEM64
NECTIN3 CENPI BMP4 MYPOP ARHGEF6 CD82 PRSS12 GOLGA4 ZBTB4 LAMP2 TOMM20 TMEM128 CPA4 ATP9B SLC16A10 RAB29 ADAT1 BAIAP2 SLC4A3 C15orf61 PAN3 TRAF3 ALG14 SLC25A17 ASCC1

Low expression (99):
- PRAME (PRAME nuclear receptor transcriptional regulator)
- TTLL4 (tubulin tyrosine ligase like 4)
- SETD9 (SET domain containing 9)
- MEX3A (mex-3 RNA binding family member A)
- ZNF397 (zinc finger protein 397)
- AGPAT4 (1-acylglycerol-3-phosphate O-acyltransferase 4)
- TSPAN33 (tetraspanin 33)
- NPHP3 (nephrocystin 3)
- CASP10 (caspase 10)
- LIPH (lipase H)
- WWC3 (WWC family member 3)
- TDRD9 (tudor domain containing 9)
- ZNF691 (zinc finger protein 691)
- JPT1 (Jupiter microtubule associated homolog 1)
- CCPG1 (cell cycle progression 1)
- HERC3 (HECT and RLD domain containing E3 ubiquitin protein ligase 3)
- UHMK1 (U2AF homology motif kinase 1)
- OSCP1 (organic solute carrier partner 1)
- SARDH (sarcosine dehydrogenase)
- HPCAL4 (hippocalcin like 4)
- COX10 (cytochrome c oxidase assembly factor heme A:farnesyltransferase COX10)
- NR1H2 (nuclear receptor subfamily 1 group H member 2)
- C6orf141 (chromosome 6 open reading frame 141)
- RUBCN (rubicon autophagy regulator)
- ZNF777 (zinc finger protein 777)
- RCOR1 (REST corepressor 1)
- SERPINI1 (serpin family I member 1)
- MAP2 (microtubule associated protein 2)
- PIAS3 (protein inhibitor of activated STAT 3)
- GON7 (GON7 subunit of KEOPS complex)
- ATP5PF (ATP synthase peripheral stalk subunit F6)
- TMEM132A (transmembrane protein 132A)
- NOTCH3 (notch receptor 3)
- ZFHX4 (zinc finger homeobox 4)
- CMC4 (C-X9-C motif containing 4)
- ENO1 (enolase 1)
- IFT43 (intraflagellar transport 43)
- PMFBP1 (polyamine modulated factor 1 binding protein 1)
- OGG1 (8-oxoguanine DNA glycosylase)
- DEPDC5 (DEP domain containing 5, GATOR1 subcomplex subunit)
- PDIK1L (PDLIM1 interacting kinase 1 like)
- GIGYF1 (GRB10 interacting GYF protein 1)
- PCSK6 (proprotein convertase subtilisin/kexin type 6)
- PPT1 (palmitoyl-protein thioesterase 1)
- RNF139 (ring finger protein 139)
- CLEC16A (C-type lectin domain containing 16A)
- BLTP1 (bridge-like lipid transfer protein family member 1)
- CBR1 (carbonyl reductase 1)
- EED (embryonic ectoderm development)
- DPY30 (dpy-30 histone methyltransferase complex regulatory subunit)
- CRY2 (cryptochrome circadian regulator 2)
- ZNF14 (zinc finger protein 14)
- FKBPL (FKBP prolyl isomerase like)
- HECW1 (HECT, C2 and WW domain containing E3 ubiquitin protein ligase 1)
- MT-CO2 (mitochondrially encoded cytochrome c oxidase II)
- MYBPC2 (myosin binding protein C2)
- TIMP2 (TIMP metallopeptidase inhibitor 2)
- TMEM41B (transmembrane protein 41B)
- TMSB10 (thymosin beta 10)
- FEM1C (fem-1 homolog C)
- HYPK (huntingtin interacting protein K)
- RUNX3 (RUNX family transcription factor 3)
- NAAA (N-acylethanolamine acid amidase)
- IER2 (immediate early response 2)
- TMEM101 (transmembrane protein 101)
- ASAH1 (N-acylsphingosine amidohydrolase 1)
- PRG4 (proteoglycan 4)
- AP1S2 (adaptor related protein complex 1 subunit sigma 2)
- SBNO2 (strawberry notch homolog 2)
- TROAP (trophinin associated protein)
- MSANTD2 (Myb/SANT DNA binding domain containing 2)
- ZMAT3 (zinc finger matrin-type 3)
- FBXL15 (F-box and leucine rich repeat protein 15)
- RETREG2 (reticulophagy regulator family member 2)
- SPNS1 (SPNS lysolipid transporter 1, lysophospholipid)
- TMEM208 (transmembrane protein 208)
- GTF2A2 (general transcription factor IIA subunit 2)
- TET3 (tet methylcytosine dioxygenase 3)
- TMEM63B (transmembrane protein 63B)
- MKS1 (MKS transition zone complex subunit 1)
- GPN2 (GPN-loop GTPase 2)
- NR4A1 (nuclear receptor subfamily 4 group A member 1)
- MEST (mesoderm specific transcript)
- PPP2R2B (protein phosphatase 2 regulatory subunit Bbeta)
- PWWP2B (PWWP domain containing 2B)
- PLA2G6 (phospholipase A2 group VI)
- HSD17B7 (hydroxysteroid 17-beta dehydrogenase 7)
- MCFD2 (multiple coagulation factor deficiency 2, ER cargo receptor complex subunit)
- HSPA12B (heat shock protein family A (Hsp70) member 12B)
- ONECUT3 (one cut homeobox 3)
- NUDT6 (nudix hydrolase 6)
- PTMA (prothymosin alpha)
- CRELD1 (CRELD disulfide isomerase 1)
- DISP1 (dispatched RND transporter family member 1)
- TYRO3 (TYRO3 protein tyrosine kinase)
- FAM185A (family with sequence similarity 185 member A)
- KMT2B (lysine methyltransferase 2B)
- NME6 (NME/NM23 nucleoside diphosphate kinase 6)
- ERN1 (endoplasmic reticulum to nucleus signaling 1)
